Organism: Homo sapiens
Source: Harmonizome dataset CMAP Signatures of Differentially Expressed Genes for Small Molecules
Set type: small molecule perturbation
Association: gene-small molecule associations by differential expression of gene following small molecule perturbation
Measurement: gene expression by microarray

Increased expression (97):
- ABI2 (abl interactor 2)
- ALK (ALK receptor tyrosine kinase)
- ANKFY1 (ankyrin repeat and FYVE domain containing 1)
- ARHGAP45 (Rho GTPase activating protein 45)
- ATP8A2 (ATPase phospholipid transporting 8A2)
- CABIN1 (calcineurin binding protein 1)
- CACNB3 (calcium voltage-gated channel auxiliary subunit beta 3)
- CCNJ (cyclin J)
- CCPG1 (cell cycle progression 1)
- CD58 (CD58 molecule)
- CD6 (CD6 molecule)
- CD82 (CD82 molecule)
- CDC42 (cell division cycle 42)
- CGA (glycoprotein hormones, alpha polypeptide)
- CLDN11 (claudin 11)
- CNIH3 (cornichon family AMPA receptor auxiliary protein 3)
- DMBT1 (deleted in malignant brain tumors 1)
- DOHH (deoxyhypusine hydroxylase)
- DUSP1 (dual specificity phosphatase 1)
- EFNB2 (ephrin B2)
- EIF2S2 (eukaryotic translation initiation factor 2 subunit beta)
- EN1 (engrailed homeobox 1)
- ENTPD1 (ectonucleoside triphosphate diphosphohydrolase 1)
- EPAS1 (endothelial PAS domain protein 1)
- FAABTP (fatty acid amide binding transmembrane protein)
- FBXO21 (F-box protein 21)
- FBXW7 (F-box and WD repeat domain containing 7)
- FGFR4 (fibroblast growth factor receptor 4)
- GUK1 (guanylate kinase 1)
- HDGFL3 (HDGF like 3)
- HLA-DOA (major histocompatibility complex, class II, DO alpha)
- HRK (harakiri, BCL2 interacting protein)
- IGHMBP2 (immunoglobulin mu DNA binding protein 2)
- IL17RB (interleukin 17 receptor B)
- INPP5J (inositol polyphosphate-5-phosphatase J)
- IRS2 (insulin receptor substrate 2)
- ITGA10 (integrin subunit alpha 10)
- JADE2 (jade family PHD finger 2)
- KRT6B (keratin 6B)
- LINC00260 (long independently transcribed non-coding RNA 260)
- LPIN1 (lipin 1)
- LRRK1 (leucine rich repeat kinase 1)
- MGC2889 (uncharacterized protein MGC2889)
- MT1F (metallothionein 1F)
- MT1HL1 (metallothionein 1H like 1)
- MT1M (metallothionein 1M)
- MT1X (metallothionein 1X)
- NAV2 (neuron navigator 2)
- NFKBIL1 (NFKB inhibitor like 1)
- NME5 (NME/NM23 family member 5)
- NNMT (nicotinamide N-methyltransferase)
- OAS2 (2'-5'-oligoadenylate synthetase 2)
- ONECUT2 (one cut homeobox 2)
- PAFAH2 (platelet activating factor acetylhydrolase 2)
- PALM (paralemmin)
- PATJ (PATJ crumbs cell polarity complex component)
- PER1 (period circadian regulator 1)
- PHLDB1 (pleckstrin homology like domain family B member 1)
- PKD1 (polycystin 1, transient receptor potential channel interacting)
- PLA2G10 (phospholipase A2 group X)
- PLAT (plasminogen activator, tissue type)
- PMP2 (peripheral myelin protein 2)
- POMT2 (protein O-mannosyltransferase 2)
- PPP1R3D (protein phosphatase 1 regulatory subunit 3D)
- PRKAA1 (protein kinase AMP-activated catalytic subunit alpha 1)
- PTEN (phosphatase and tensin homolog)
- PTPN18 (protein tyrosine phosphatase non-receptor type 18)
- PTPN9 (protein tyrosine phosphatase non-receptor type 9)
- QPCTL (glutaminyl-peptide cyclotransferase like)
- RCN3 (reticulocalbin 3)
- RECK (reversion inducing cysteine rich protein with kazal motifs)
- RTL10 (retrotransposon Gag like 10)
- SAMSN1 (SAM domain, SH3 domain and nuclear localization signals 1)
- SCNN1A (sodium channel epithelial 1 subunit alpha)
- SFTPB (surfactant protein B)
- SHROOM2 (shroom family member 2)
- SNAI2 (snail family transcriptional repressor 2)
- SOX2 (SRY-box transcription factor 2)
- SSBP3 (single stranded DNA binding protein 3)
- STAT6 (signal transducer and activator of transcription 6)
- STEAP4 (STEAP4 metalloreductase)
- STS (steroid sulfatase)
- TAOK1 (TAO kinase 1)
- TBCD (tubulin folding cofactor D)
- TBXA2R (thromboxane A2 receptor)
- THBS3 (thrombospondin 3)
- THRB (thyroid hormone receptor beta)
- UBQLN4 (ubiquilin 4)
- USH1C (USH1 protein network component harmonin)
- USP19 (ubiquitin specific peptidase 19)
- VPREB1 (V-set pre-B cell surrogate light chain 1)
- YIF1B (Yip1 interacting factor homolog B, membrane trafficking protein)
- ZC3H7B (zinc finger CCCH-type containing 7B)
- ZNF174 (zinc finger protein 174)
- ZNF205 (zinc finger protein 205)
- ZNF222 (zinc finger protein 222)
- ZNF606 (zinc finger protein 606)

Decreased expression (99):
ACTG2, ADAMTS1, ADGRF1, ALS2CL, ARHGEF1, ATG16L1, B3GNT2, BCAS3, BCL2A1, BCL9, BIRC3, CCNT1, CCP110, CDH7, CDK3, CEMIP2, CLEC10A, CLUHP3, CRYBA2, CXADR, CXCL1, CXCL2, CXCL6, CXCL8, DCAF17,
DDB2, DNAJC28, DRC9, DUSP8, DYNC2H1, ELP3, ELP6, ELSPBP1, EPPK1, FGD6, GALNT12, GBX2, GCNT2, GDAP1, GJC1, GLDC, GMIP, GTF2I, H2AC14, HOMER2, IL1B, IPPK, ISL1, JUNB, KIF13B,
KLHL3, LIF, LOC730101, LPAR6, LRRC61, LYPD1, LZTFL1, METTL25B, MITF, MOB3B, NDE1, NINJ1, NLK, PACS1, PGGT1B, PHC1, PIM2, PIP5K1C, PLAU, PLCD1, PPM1H, PRR7, PTPN13, RAB17, RASSF8,
RBL1, SCYL2, SERPINB2, SH3GL2, SLC25A10, SLC25A40, SLC29A2, SLC41A3, SOCS2, SPEG, SREBF1, TAGLN, TMEM187, TMEM53, TMEM8B, TNS2, TRAPPC14, TUBA3C, XPNPEP3, ZNF180, ZNF253, ZNF350, ZNF629, ZNF671

Set: halcinonide-7379
